CDH1 OE human GSE32540 sample 3056
Homo sapiens, Enrichr library Gene Perturbations from GEO

Study: GSE32540
Set type: genes differentially expressed after knockdown, knockout, mutation or overexpression of the named gene
Resource: http://www.ncbi.nlm.nih.gov/geo/

Up-regulated or higher (293):
TMEM254 LINGO1 THNSL1 USP28 NBPF8 S100A14 HASPIN ECI2 CCNA2 TGFBR3 DENND10P1 ABHD17C CCNG2 RAB13 SNAP23 ABCG2 SINHCAF SLC6A4 RTN4RL1 DBF4 GNE JCAD P2RX4 MXI1 TOMM20
NTAQ1 NTS UTS2 SLC19A2 LAMB1 TET1 ANKRD36 AKAP12 SQLE CNGA1 CAB39L PIMREG DIAPH2 BACE2 LINC00592 SCARA3 MGAT4A NUPR1 CTSH BIRC3 YPEL1 MOSPD1 BLNK JADE3 PC
SPC25 RWDD2B PAQR8 NEK2 CDK7 MND1 METTL21A TPK1 GAS2L3 TMEM131L ANXA6 FANK1 SGK2 CMTM8 ZC3H6 CDCA3 APOLD1 LOC100510175 NEU1 PJA2 GPR37 CYP3A5 CYRIA HCAR3 ADPRM
NIPSNAP1 NIF3L1 CAT LGALS3BP ACE2 PLPP3 CLEC7A SLC2A12 NCAPD2 STN1 LOC389831 LRP4 CSF2RB SENP7 SGCE KIF2C MAP3K8 FREM2 ICAM4 CUL4B CCDC186 PXDNL LAPTM4B SDHAF4 LOC101927204
ESPL1 EGR2 ARHGAP11A ADGRA2 HMMR ABRACL PFN2 JAKMIP3 ANKRA2 IMPA2 DOCK8 SORBS1 ERMP1 TPD52L1 FBXO5 ABCC2 IDH1 RUMY4 PTENP1 KRT6A ARHGAP19 DEPDC1B SLC39A11 MEOX1 CDC25B
CCNG1 GLYR1 SNRPA PGM2L1 ABAT BIRC5 RASA4 MAN2A1 JAG1 UST INSIG1 LDAF1 CTH LOC154761 ARRDC3 BEAN1 SNX10 PIR SPP1 LOC100506918 SORL1 CTSB APCDD1 COL12A1 DNAJB6
SKA1 STC2 DNMT3B ATP6V1A IGFL2 SVIL UBE2C LOC100288911 IL15 CASTOR1 LEMD1 ARHGAP12 TMEM187 VCF1 ID2 GAB2 PIP4P2 ACBD5 BMP7 CLTRN ZNF25 FAM114A1 LOC646470 LOC100510649 GABARAPL1
INSR CCNY MARCKSL1 ID1 PCAT6 HMGB3 ARHGAP21 MARCHF1 ITGA6 PSRC1 SLC16A4 PDCD4 ANP32E ARHGEF26 PHACTR2 TTK ZNF750 ASPM CPVL MUC16 TTC7B FAM171A1 PLGRKT NANOS1 HPGD
APOBEC3C GOLT1A PLAC8 GXYLT2 S100A4 TFAP2C MPP7 CDA DDAH2 SLC40A1 KLK7 YME1L1 CEP55 CYP2S1 TNFSF9 MKI67 KIF20A IDH2 NEBL PANK1 MATN2 PLEKHA7 VTCN1 IL18 MPHOSPH9
AFAP1 RHOBTB1 SHTN1 SERPINF1 TMEM60 RDM1 MCTP2 ASCC1 LOC100509683 CDKN1B ANO1 DUSP13B PDLIM1 DEPDC1 ELF5 ABRAXAS1 DDB2 C2orf76 FUT4 TIPRL TIPE1 CCNYL1 MAOA LOC100507039 XAGE2
DET1 SIRT1 TFPI2 ALMS1-IT1 FGD6 NDRG1 WWC3 LINC02901 PIP5K1B FRAT2 PTTG3P MYH10 CENPA ACOX3 CPAP AQP11 APOBEC3G SPATA17 CDKN1C MBOAT1 GMCL2 CKAP2 KIF15 LOC728730 CSF2RA
CDK1 MAGEA3 GLIS2 BORA HCG11 BAMBI GMCL1 ADD3 RSRP1 SCLT1 HMGB3P1 LOC100310756 CENPE TNFRSF9 ABCG1 SGO2 APOBEC3B ID2B

Down-regulated or lower (307):
AASS, ABLIM3, AEN, AHSA1, ALDH8A1, AMY1A, ANKRD1, ANKRD36B, ANXA8, AP1G2, ARRDC4, BDNF, BRMS1L, BST2, BTC, C14orf119, C19orf33, CARD16, CARD6, CASP1, CCDC183, CCDC86, CCDC9B, CCNE2, CD163L1,
CDH1, CENPU, CGRRF1, CHAC2, CHD8, CHURC1, CIBAR1, CLGN, CMPK2, COCH, COL4A5, CSRNP1, CST6, CTAGE1, CTPS1, CXCL8, CYP24A1, CYP2J2, DCP1B, DDX60, DGCR8, DHRS1, DHRS4, DKFZP586B0319, DLST,
DNAAF2, DNLZ, DOK7, DPH7, DTL, DTX3L, DUSP6, DUXAP10, EBNA1BP2, EFNA1, EGR3, EIF2S1, EIF3B, EME2, ENDOG, ENPP4, ENPP5, ERH, ETS1, EXOSC9, FABP5, FAM106A, FAM110C, FAM216A, FAS,
FCF1, FOSL1, FRMD6, FUBP3, GBP1, GCH1, GDA, GDAP1, GINS3, GJB6, GLRX, GOLGA1, GOLGA8B, GPC4, GPNMB, GPRC5A, GRWD1, GSDME, GTPBP4, H1-2, H2AC11, H2AC17, H2AC19, H2AC6, H2AC7,
H2AC8, H2BC10, H2BC12, H2BC12L, H2BC21, H2BC4, H2BC5, H2BC6, H2BC7, H2BC8, H2BC9, H3C10, HCP5, HERC5, HGS, HLA-B, HLA-C, HLA-F, HNMT, HOXA10, HSH2D, IDI2-AS1, IFI16, IFI27, IFI35,
IFI44, IFI44L, IFI6, IFIT1, IFIT3, IFIT5, IFITM1, IFT70A, IL11, IL17RB, IL18R1, INPP4B, IRF9, ISG15, ITGA2, KIF7, KISS1, KRT17, KRT80, KRTAP2-3, LAMB3, LAP3, LARP6, LCN2, LIF,
LINC00342, LINC00537, LINC00648, LOC100129406, LOC100131015, LOC100287515, LOC100288092, LOC100288781, LOC100505946, LOC100506076, LOC100506979, LOC100507025, LOC100510093, LOC100510542, LOC114224, LOC145474, LOC284023, LOC727820, LOC90784, LONRF3, LSG1, MACF1, MAD1L1, MAGEA1, MAPK1IP1L,
MARCHF4, MCM10, MCM3, METTL1, MIR181A2HG, MIR22HG, MOAP1, MRPL52, MTHFD1, MX2, NAA35, NALF1, NCR3LG1, NEAT1, NECTIN3, NEDD8, NFKBIZ, NIBAN1, NLRC5, NMU, NOP2, NOSIP, NPIPB5, NT5E, NTNG1,
NUAK1, NUFIP1, NUP214, OAS1, OAS2, PABPN1, PALS2, PARP12, PFKFB3, PGGHG, PHF14, PHLDB2, PIGW, PLA2G4A, PLCXD2, PLEK2, PLSCR1, PLXNA2, PMEPA1, PNP, PNPT1, POLR1F, POLR1G, PRKXP1, PRMT5,
PRMT6, PRPF39, PRPF4, PSMA3-AS1, PSMB7, PSORS1C2, PTGS2, RADX, RASGRP1, RBM23, RFLNB, RIGI, RIMKLB, RIOX1, RNF25, RRP15, RRS1, RSAD2, RTP4, RXYLT1, SAG, SAMD9, SATB1, SCAMP1-AS1, SERPINI1,
SLAIN1, SLC25A46, SLC2A6, SLC35B4, SLC36A4, SLC6A13, SLC7A11, SLIRP, SMKR1, SNHG20, SNX7, SOCS4, SPOCK1, ST20-AS1, STK31, STRN3, SUN3, SUPT16H, SURF6, TDRD7, TGFB1I1, TIMP1, TIPARP, TIPIN, TMEM158,
TMEM200A, TMEM45A, TMX1, TNFSF10, TP53I3, TRIM22, TRIM52, TRMT10C, TRMT6, TSPYL4, TSTD2, TUSC1, UBLCP1, UGT8, UHRF1, UNG, URM1, UTP20, UTP4, WASF1, WDHD1, WDR43, WLS, XAF1, YLPM1,
ZBED2, ZBTB1, ZFP37, ZNF189, ZNF367, ZNF410, ZNF883
